CPC001 PC3 6H-mmpx-10.0
Homo sapiens, Enrichr library LINCS L1000 Chem Pert

Set type: genes differentially expressed after treatment with a drug or compound
Resource: https://clue.io/

Up-regulated or higher (26):
- AKAP13 (A-kinase anchoring protein 13)
- ALDOA (aldolase, fructose-bisphosphate A)
- ATP1B1 (ATPase Na+/K+ transporting subunit beta 1)
- BIRC5 (baculoviral IAP repeat containing 5)
- CA12 (carbonic anhydrase 12)
- CDK10 (cyclin dependent kinase 10)
- CHAC1 (ChaC glutathione specific gamma-glutamylcyclotransferase 1)
- CLEC1B (C-type lectin domain family 1 member B)
- CXCR5 (C-X-C motif chemokine receptor 5)
- DNMT1 (DNA methyltransferase 1)
- GNG5 (G protein subunit gamma 5)
- INO80B (INO80 complex subunit B)
- INTS9 (integrator complex subunit 9)
- IREB2 (iron responsive element binding protein 2)
- KIF18B (kinesin family member 18B)
- LRFN4 (leucine rich repeat and fibronectin type III domain containing 4)
- MARS1 (methionyl-tRNA synthetase 1)
- OR10J1 (olfactory receptor family 10 subfamily J member 1)
- PHKA1 (phosphorylase kinase regulatory subunit alpha 1)
- PTMA (prothymosin alpha)
- QKI (QKI, KH domain containing RNA binding)
- RABEPK (Rab9 effector protein with kelch motifs)
- SFRP1 (secreted frizzled related protein 1)
- TCP11L1 (t-complex 11 like 1)
- YME1L1 (YME1 like 1 ATPase)
- ZNF492 (zinc finger protein 492)

Down-regulated or lower (22):
ACSBG1, ALDH6A1, AP1M2, ARID4A, ATF4, ATF7IP, BCR, BMP15, C1orf56, CAT, CBL, CEP135, CPS1, CPS1-IT1, CTNND1, DEPDC1, DR1, GAPDH, HEG1, JPT2, PHKB, REX1BD
